Organism: Homo sapiens
Source: BioGRID ORCS
Library: Avana (CRISPRn, knockout, Cas9)
Format: Pool, negative selection
Genes scored: 17670
Analysis: CERES
Hit criterion: Score.2 (FDR) < 0.05
Study: Meyers RM (2017), PMID 29083409

Hits (1749):
RAN, BUB3, AIRIM, PSMD7, SS18L2, TXNL4A, CHAF1B, RPL37, SNRNP200, FAU, YRDC, FARSB, CDC123, POLR2J, SNRPA1, RPL12, PCNA, RNPC3, WDR82, SF3B4, SPC24, INTS3, TBC1D3C, SNRPD1, POLR2L,
DBR1, SARS1, ANKLE2, POLR1C, RRM2, ATP6V1B2, PSMB6, EEF2, PSMB3, SRSF7, PSMA3, YARS2, SF3B5, SRSF3, POLR2I, CDCA8, RACK1, RPL23, RPL4, PLK1, CDK7, SNAPC1, GINS2, LUC7L3, PSMD14,
SRSF2, HNRNPK, ESPL1, EIF2S1, NIP7, THAP1, DONSON, MED30, RBM8A, DTYMK, MIS18A, SF3A1, CDC45, CDC16, RPS20, PRELID1, POLR2A, CENPW, H3C15, POP5, DYNLRB1, RUVBL1, ELOB, SFPQ, LRR1,
NCBP2, DPAGT1, MMS22L, SNRPB, PSMB4, ATP6V0C, CCT4, PPWD1, PRPF19, RRM1, SF3A2, EIF4A1, NUP43, RUVBL2, KIF11, RPP21, RPS9, LSM2, COPS5, VCP, RNGTT, TRMT112, CCT3, TUBB, HSPE1,
RSL24D1, GINS1, PAFAH1B1, CIAO1, NCAPG, HNRNPH1, SOD2, GEMIN5, VPS25, HAUS1, SNRPF, DHX33, WDR43, KPNB1, PRPF38B, NEDD1, SNAPC5, RPL32, POLR3K, SON, CIAO3, WDR74, RPL18, ECT2, DAD1,
AFG2B, LONP1, EIF3G, CDAN1, TAMM41, RPS29, POLR3H, RPS13, DNAJC17, DHX37, GPN3, HNRNPC, SYS1, RAD21, COPS6, MED11, ETF1, DCTN6, PSMA6, NUS1, WBP11, PSMB5, ANAPC2, DDX49, CDK1,
UTP4, DDB1, CDC5L, RBM22, RFC2, PFDN2, TXN, RPS27A, POLE2, SNRPE, EXOSC6, COPA, UBL5, RPAIN, RPS16, PCBP1, OSGEP, CPSF1, WEE1, RFC3, TBC1D3H, SNRPD2, ZPR1, RPP40, BUD31,
MRPL57, WDR77, UBE2M, RPA1, NUP133, ZNHIT2, RPL10A, RPLP0, PDCD2, RPS28, NELFB, SAE1, DUT, SMU1, ATP6V1A, RPL11, LTO1, EIF3E, CHMP4B, PELP1, RPS6, VHL, RPS11, PSMA1, ACTL6A,
BRF2, ATP6V1F, POLR2D, PSMD6, PSMA5, CLTC, TIMM13, CLNS1A, RPL3, DTL, ANAPC4, CHMP6, U2AF2, RPS15A, SAP30BP, AARS1, MAK16, NFS1, RPL27A, GGPS1, DCTN5, POLR3A, PRPF31, ELP5, SCAP,
VARS1, SNRNP25, TIMM10, TCP1, SF3B3, EIF3B, RPS19, TONSL, ZMAT2, CDC27, CDC23, SUPT5H, SPOUT1, PHB2, TAF1C, INTS9, NOC4L, SF1, RPL14, TARS1, RPL8, PUF60, NUTF2, GUK1, TBCA,
PDRG1, XRN2, RPS8, DDX41, RBM25, PHF5A, ROMO1, SNRNP27, PSMG4, PRC1, LETM1, RPL26, THOC3, TRAPPC1, MARS1, THOC7, SEH1L, CENATAC, ARL2, EIF2B2, WDR18, SF3B1, U2AF1, PRMT5, RACGAP1,
PSMA7, PHB1, SUPT6H, GTPBP4, EIF3D, MRPL33, TRNT1, CDC7, RPL19, RPL23A, HDAC3, CHMP2A, KRR1, EIF6, RPLP2, CDC20, PSMD4, TAF6, KIF23, QARS1, MTBP, TRRAP, RPS3A, ALG2, RPL31,
SBDS, NACA, HSPA5, PRPF38A, MYC, RAE1, RAD9A, ARMC7, SOD1, CHEK1, CCT2, PMPCB, PRIM1, ACO2, PRPF8, LYRM4, MDN1, WDR7, SNW1, RPL7, CHORDC1, SNRNP35, ATP6V0B, MED8, EIF2B3,
SF3A3, GPN2, POLR2E, XRCC6, DPH3, UTP15, FBL, NVL, RPL24, CDK4, COPB1, SEC61A1, SNU13, NOP58, LSM7, WDR5, RPL27, RMP64, TYMS, GPN1, CFAP298, NSF, URI1, ELP1, SRSF1,
OIP5, HYOU1, THOC1, FXN, NDUFAB1, POLE, PMF1, DYNC1H1, POLD3, TTI2, RPA2, PSMA4, RPS25, NXT1, SAP18, PSMC6, MARS2, MAT2A, EIF3A, TRIAP1, RPS2, NOP56, TUBGCP2, XPO1, BIRC5,
MRPL41, EIF3H, RABGGTA, WDR55, YARS1, RRP12, SMG6, IMP3, DDX55, TINF2, NARS1, CTCF, BOP1, ILF3, PMPCA, CAPZB, SHQ1, PRPF6, DDX56, CCT5, INTS5, BYSL, MRPL21, RPN1, PPP1R2,
RPL15, PGS1, ISCU, ORC6, BANF1, ELP6, LSM8, UROD, PSMC5, NEDD8, SART1, NDUFB4, ARIH1, INTS11, RCC1, RNPS1, USP5, HNRNPM, EXOSC4, EIF3I, EP400, GSPT1, WNK1, MASTL, SLC7A6OS,
CPSF4, ALDOA, NUDT21, KIN, TBCB, SPCS3, MTREX, H2AC20, PDCD11, TIMELESS, RPL17, PPP2CA, KARS1, CWC22, XAB2, MRPL10, TOP2A, PPP2R1A, PPA1, RPS17, KRI1, DHFR, ACTR1A, PRPF3, POLR2C,
PAM16, RPS14, ELL, PWP2, DDX54, CRCP, RRS1, ISCA2, PGD, NMD3, SNAPC2, NOP16, TRAPPC8, MED26, PSMA2, GMPS, RPL9, SRSF11, MRPL49, POLR2H, BRIX1, RBBP4, EIF3F, NOB1, FMC1-LUC7L2,
TMED7, TUT1, BUB1B, HINFP, TRAPPC4, PSMC2, ST20-MTHFS, FARS2, NUP85, MRPL4, RPL36, PCBP2, CDCA5, HSPA9, POLR2B, CARS1, HARS1, RGPD6, MCM5, KIF18A, RPP30, ARCN1, MYCN, POLR1H, MRPL17,
CACTIN, PAK1IP1, EIF3CL, TEDC2, TOMM22, TRAPPC3, MCM7, AFG3L2, CHAF1A, EIF5, TTC27, URB1, AURKA, MED17, GTF2B, ALG11, HNRNPU, MRPL38, MCM2, TERF2, CUL2, SRBD1, EMC3, ZBTB11, COQ4,
NOC3L, NSMCE1, PTPMT1, CDT1, PPP1R12A, CIAO2B, RPA3, FEN1, SMC4, HEATR1, SMC2, DHX8, ERH, RABGGTB, PRELID3B, RPS24, RPS15, METTL1, PYROXD1, CENPK, POP7, ACTR2, RNMT, RBM39, SDHD,
SMG1, CENPN, PSMD3, HAUS6, RPS5, DNAAF10, IARS1, COG3, EFTUD2, MED22, NIFK, NAA50, SEPHS2, SENP6, MVK, EIF3M, MRPL43, SEC13, WDR70, MTPAP, RRN3, NOL10, NAA15, PAX3, NUP93,
EEF1G, NDC80, TIMCC, IPO13, GTF2A2, SPC25, ADSL, WDR12, GINS4, EPRS1, CHERP, CHCHD4, TOMM20, PMVK, ATP5F1E, GNB1L, SRFBP1, IK, BRD4, CRNKL1, INTS7, EXOSC7, ALG1, RPL6, TSR1,
CSNK2B, ZNF830, POLR2K, DHPS, SNAPC3, BORA, MTOR, EBNA1BP2, MNAT1, IMP4, PPAN, POLR2G, DCTN2, EIF4A3, IARS2, COPB2, VMA22, NHP2, GRPEL1, AP2M1, NUF2, UBE2N, SF3B2, EXOSC3, RBM17,
TXNRD1, DDX23, POLR3D, RCL1, DHDDS, TMED2, TIMM23, CENPA, SYF2, GTF3A, SBNO1, EXOSC8, ARGLU1, KTI12, NUP88, SLC39A7, PPP1R8, SRP14, AFG2A, TOMM40, UBTF, NDUFA6, PPP4C, ANAPC11, CINP,
VPS41, TBCC, MED6, NUP205, RPL7A, RPL37A, NDUFB6, WDR75, BUD23, ERCC2, SDE2, SUPV3L1, RSL1D1, EIF1AD, MRPS23, TFAM, PDAP1, POLA2, PSMD13, ATP6V1G1, TSFM, USP36, NBPF11, GMPPB, MRPS5,
HSPD1, TBL3, DDX42, PFDN6, CCNA2, PSMD1, CNIH4, MCL1, MMS19, RPL18A, YJU2, SOX9, RFT1, NELFA, RTCB, ELP3, NOP2, RPE, SRP72, MLST8, MYOD1, RPS3, CENPT, RPL5, PTPA,
MRPS11, DDX21, MCM4, ZBTB39, METTL16, CCNH, DYNC1I2, RPS18, POLR3B, PRKRA, CHCHD1, MRPL27, RPS12, RBBP8, TFRC, EXOSC10, GLI1, GEMIN4, PET117, UTP20, PSMG1, TARS2, MYBBP1A, BMS1, SNRPG,
UFD1, PTPN23, ATP5F1B, NRDE2, POLD1, CLP1, DNAJC11, TPT1, PFDN1, PAXBP1, MFAP1, RPL35, CDC37, PLA2G10, AURKB, YKT6, HEMK2, DARS1, EIF5A, HAUS5, DDX24, METTL3, CWF19L2, H3C13, SEPSECS,
SLC35B1, PPIL4, HMGCS1, RPP14, AQR, HIRA, POLR2F, SNRNP40, WARS1, CHD4, COQ2, NOL7, NOL6, DDOST, PPP1R10, ZNF407, SSRP1, RPS23, KANSL3, CDIPT, RPL13, LENG8, POLR1A, MRPS34, UBA3,
SMN2, NXF1, MST1, CDK9, AKIRIN2, TANGO6, COPZ1, THAP11, PSMC3, SNRNP70, RTTN, RBM14, ATP5ME, DNM2, DDX47, TUBG1, NOL9, XPO5, RPL38, MRPS16, INHBE, DDX10, RIOK2, TAF5, EXOSC2,
MRPS6, GPS1, MVD, DIS3, EMC7, ATP6V1E1, COX17, PPP1R15B, DDX20, CCDC59, WDR1, TNPO3, NOP10, RARS2, PCF11, TIMM44, PABPN1, SEM1, CDC6, CCDC86, NDUFS5, RIOK1, MRPS21, IPO7, GARS1,
PRMT1, RBBP6, TPX2, CEP43, LSM3, PLK4, TARDBP, CTDP1, CTNNBL1, COX7C, SASS6, AP2S1, FBXO5, EEF1B2, SMC3, SNUPN, NPLOC4, LSG1, MRPL18, TP53RK, MRPL15, UBR4, NAT10, NCBP1, EARS2,
CPSF2, CIAPIN1, COPG1, PSMD2, RPAP2, MRPL14, TUBGCP4, SRP54, BUD13, UPF2, CEP192, PHF12, GGTLC2, TRAIP, RBAK-RBAKDN, NLE1, RPLP1, TSEN54, GINS3, STAC3, GAPDH, PSMD12, TFB2M, NRF1, ATP5F1D,
SRSF10, RPAP1, ZMAT5, SNIP1, RIC1, URM1, MRPS24, FARSA, RBBP5, UBE2I, INTS4, MCM6, MRPS14, TELO2, TTI1, ELAC2, GEMIN6, ZNF574, RPS7, RBMXL1, EWSR1, TICAM2, PSMG3, POLR1B, TUBGCP3,
KRTAP4-2, COXFA4L2, PSMB2, GSTT2B, ATL2, GFER, HARS2, C19orf53, SCD, SMARCA4, WDHD1, NMT1, VPS28, REXO2, WDR24, EIF2B4, PRPF40A, CRKL, TMA16, DNAJC9, PRPF4, NAA25, ATP5MF, NPIPA1, COPE,
SMG5, FCF1, TMEM258, PLRG1, SSU72, NRBP1, PSTK, NOM1, NUP98, EEF1A1, PELO, DHX15, NAPA, HTRA2, FIP1L1, PSMG2, NDE1, CMPK1, ORC1, UBE2L3, MRTO4, PPP6C, CSE1L, EIF4E, RPP25L,
LRP1, ATP5F1C, SYMPK, MIS18BP1, NUP62, EMC1, COA7, NUBP2, UMPS, PGAM1, CCT8, MRPL16, SIVA1, KCTD10, FDXR, AHCY, MRPL55, KCTD5, DNAJA3, GTF2E1, ABCE1, NCAPD2, MRPS26, PDCD6IP, POLD2,
FDPS, HAUS8, IPO11, EPC2, MAGOH, ZBTB35, ADAT2, LSM6, VARS2, WDR3, TPI1, SACM1L, TGS1, C1QBP, SETD1A, SLC25A1, GPX4, POLR1F, CUL1, STRAP, ZNF559, NDUFB10, UPF1, DDX5, CDC73,
RBM48, ACTR6, LSM4, KAT8, ANKRD17, MRPL40, VPS51, WDR46, RPS27, SCFD1, POLRMT, YY1, TFIP11, ATR, TTC4, CRLS1, VPS4A, PYM1, BRF1, AAMP, PIK3C3, OSTC, NDUFAF8, RPSA, AHCTF1,
SMARCB1, H2BC11, TSC22D2, CYC1, SLU7, INCENP, HAUS4, DDX59, NOTCH2NLA, UTP3, MCMBP, RAB6A, POLR1E, ZNG1B, CNOT3, CCDC174, EPOP, NUP160, MRPS18B, GRWD1, EXOSC5, MRPL12, COPS8, LRPPRC, IPO9,
U2SURP, DHX16, RPL28, NBPF3, RNASEH2C, NAF1, ACTR8, ACTR10, GTF2A1, ECD, SEC62, GLRX5, GNL3, MRPS31, GTF2H4, TICRR, MEPCE, PSMD11, DDX27, VMA12, LINC03124, NUBP1, PPIL1, HSD17B12, NSMCE3,
NPAT, PKM, SNRPD3, KANSL2, ATP23, RBX1, USP8, CDK11A, POP1, RBM28, RFC5, VPS13D, RRP1, KCMF1, MICOS10, NDOR1, INTS6, SLC26A10P, CTU2, MRPL39, TAF10, TADA2A, H2BC13, MRPS12, CDC42,
ANAPC13, GTF2E2, PYURF, CCT6A, NHLRC2, GTF3C6, R3HDM2, EIF4G2, PCID2, CENPX, ANAPC1, POLG2, GLE1, BRAT1, MSTO1, CKAP5, ELOA3BP, CTPS1, RPL34, PPA2, PPP1R11, DERL2, ISY1, ZFC3H1, VPS33A,
MAD2L2, PFDN5, USPL1, AARS2, OR4F4, NDUFA8, RTF2, PDE12, DMAP1, DOHH, METTL17, CXXC1, BDP1, ZNHIT3, COG4, CCNK, NDUFAF3, MRPL34, SGO1, TSLIG3B, GTF2H2C, EIF2B1, TOPBP1, MED9, ATP2A2,
TSG101, ELP4, HJURP, SLC2A1, TUBB8, TOP3A, AQP7, HSPE1-MOB4, TSPAN31, VPS18, TAF8, TEN1, UBA2, GTF3C1, PI4KA, SKIC8, COASY, TRMT5, OS9, RCC1L, CLPB, NR2C2AP, VPS35, SNAP23, SNRPC,
SRRM1, DNM1L, ATP6V0E1, ILF2, ZNF254, MRPS10, PNPT1, SLC25A26, OR2T5, FOXRED1, RPS19BP1, TTC1, ESF1, UTP23, MOCS3, NSA2, CSTF3, POLR3C, LARS2, HYPK, TSEN2, STAMBP, CARS2, TAF7, NAE1,
DDX51, MARCHF9, MRPS22, BRCA1, HSCB, SLC25A10, TOE1, TRAPPC11, MRPL54, C1QTNF4, TEDC1, SFSWAP, CHMP5, NDUFV2, CDK2, COQ5, BAP1, PARS2, WDR83OS, MSRB1, DYNLL1, YEATS4, NBAS, CDC40, LSM11,
ABCG1, NOPCHAP1, ATP1A1, YJU2B, UFM1, DPH2, TUBGCP5, SDHC, ING3, UQCRC2, ZC3H8, IFITM3, MRPL23, CYCS, DDX18, SERBP1, POLR3E, MIOS, NOP14, UQCRB, DDX28, TEX10, LAMTOR1, METTL14, RBM19,
SUGT1, ALG1L1P, SEC16A, FPGS, MRPL35, COG1, MRPL53, NUDC, PAICS, MCM3, XRCC1, BANP, MTG2, TKT, AK6, PPIH, POLR3F, MBTPS1, PNKP, SGF29, TIPRL, CACNB3, RFC1, ARHGAP9, DCPS,
ATP5PF, EAPP, NFYC, EEF2KMT, UBE2D3, MRGBP, GTF2F2, NDUFS8, SMNDC1, CTDSP2, CSTF1, TBCD, NDUFB3, SNF8, MED10, CCDC137, IGSF5, FNTA, UNC50, NUP107, PES1, UQCRFS1, BCLAF1, ANKRD11, TLN1,
ABHD11, UNC45A, CPSF3, PDCD7, H2AC12, PABPC1, TUBE1, RMI1, EIF2B5, 729574, RANGAP1, RPS21, OR2A1, KDM8, SPATA31A6, SRSF6, MRPS9, ICE1, TUBGCP6, DCTN4, CENPE, GTF3C3, PPAT, SRP19, INTS2,
ALYREF, UBE2G2, DENR, MARCHF5, SARS2, EIF4G1, BCDIN3D, ZC3H18, TPR, RRP15, ALG14, PTCD1, PPRC1, COX5A, MZT1, RTRAF, MTRNR2L8, NUP214, MIS12, BCAR1, SUPT16H, WDTC1, GLRX3, COPS3, CFDP1,
CHMP1A, IMPDH2, TUBA1B, INTS15, RAD51D, INHBC, NCAPH, DARS2, STIL, UQCR10, ASF1B, MED18, FLII, FAM86B1, ZNG1C, ATP6V1D, GATC, GOSR2, RPTOR, SETD5, KRT8, NDUFS2, RPN2, HNRNPL, NCKAP1,
COPS9, COPS4, CHTF18, DICER1, FDFT1, CUL3, RAD17, HOMER3, STX5, RPL7L1, FAM25G, RPUSD3, RNF20, ADAMTS1, KAT5, MED19, POC1A, LRRC37B, SNRNP48, MOG, SART3, PRORP, ERAL1, SETD2, TBCE,
PRRC2A, LPA, NPEPPS, TAF2, NDUFA11, STIMATE-MUSTN1, FOXD4, DNAJC8, FOXL2, TWNK, NCAPG2, MRPL13, CASC3, JMJD6, SRRT, MRPL48, INS, NAA35, GRB2, MAU2, CEP131, SLC25A3, GAR1, H2AC13, ADPRS,
MRPS30, STAT6, NUP153, PSMF1, CDCA3, MRPL32, OST4, RRP7A, FOXO1, HSD11B2, CPAMD8, EIF4E2, NOA1, SRPRB, RNF168, DCTN3, ATRIP, RFC4, FNTB, TBC1D28, CLPX, PPP1R7, COX18, DDIT3, THG1L,
FANCF, SIN3A, PROCA1, KIF18B, XRCC5, PTCD3, GNL2, RNASEH2A, TMEM208, PPIE, ATF4, CCNB1, RAD51, GATB, GOLGA6A, DDN, EPN3, PTK2, RUNX2, NDUFC2, PPP1CB, DDX6, ATIC, SCARB1, VIRMA,
NOL12, HGS, GTF2H1, PTBP1, TRUB2, UBAP1, HAPSTR1, GALP, TIMM29, ARL4D, GCN1, POLE3, HLA-C, NPB, DHX36, H4C15, SEC61G, TEPSIN, RPL41, MRPL2, HNRNPD, MRPL46, BUB1, TCOF1, CCDC144A,
HEATR3, SNAPC4, FMO1, EEF1AKMT3, H2BC6, TERF1, MT2A, WDR25, NOP9, ZNF207, NCAPD3, SEC61B, E4F1, MRPL58, TUBA1A, RRAGA, ZBTB17, MRPL9, GTF2H2, ATMIN, OTOP1, ZC3H13, MPHOSPH10, SDHA, PSMB1,
ESS2, POU5F1B, EXOC3, RBM42, COX11, NUDT4, RBM33, GADD45GIP1, COPS2, THOC5, MRPS18A, NFKBIE, MRPL20, NUP50, CYP27B1, ALG12, ZNF676, DOLK, GET3, ELP2, GTF3C2, PPARGC1B, STON1-GTF2A1L, GOLGA8K, LCE1C,
RPF1, NOP53, TULP1, SRP9, DHX9, AVIL, PHAX, NPM3, SMG7, SYVN1, SRCAP, TAF1B, ZNG1E, EMC4, MTRF1L, SP2, SP9, MRPL44, ATP5PO, WDR48, CCNL2, PNN, RSRC2, PXN, VRK1,
CCDC85B, HMGCR, DFFB, PIK3CA, CTXN1, GTF3C4, SYNCRIP, VPS54, PNO1, ANAPC5, BCL2L1, LSM12, DCLRE1B, TADA3, ANKRD20A2P, RPIA, OGDH, MRPS7, TRAPPC5, DBF4, MRPS35, NIPBL, NDC1, ATP6V1H, MIPEP,
PDCD6, KRTAP5-7, DDX11, GTF3C5, TMEM38A, STN1, LOC7795, USE1, ZNF492, TBP, LAMTOR2, LTV1, MRPS27, SUDS3, MINDY2, MYBL2, TRIT1, CSNK1A1, TRA2B, SIGLEC14, UBC, H2BC18, MRPL28, PREB, HEATR6,
CPNE7, TIMM22, TRPM7, ZNRD2, PSMC1, CCP110, KRABD5, TMEM242, YAE1, CTR9, EIF3L, FDX1, UQCRH, CMTR1, RTF1, DYNLT1, TEFM, TVP23C, FIS1, ORC3, ACD, NDUFC1, RBM4, MFN2, RRP9,
MRPL3, HMGB1, BCS1L, ABCF1, ARID2, MRPL50, NOL8, SLC7A5, UCHL5, TRMT61A, PSMD8, CDK2AP2, COG2, EIF4B, RUMY2, CYP2A13, TSEN34, CDC26, SMARCE1, MAD2L1, RNH1, ZW10, C3orf38, MED4, LLPH,
PI4KB, CLEC4G, NOL11, GIPC3, KRTAP10-1, AATF, CPSF6, EMC6, TAF1D, CENPS, SAP130, FASTKD5, ZNF442, PPY, STX18, SUGP1, GFM1, SETD1B, RNF40, SNRPB2, H3-3A, UBE2O, NUDT16L1, SLC25A19, MRPL51,
DIMT1, HSF1, SARNP, OR2T29, PWP1, FAAP24, COX5B, KNTC1, TRMT61B, WASHC3, SDHB, EHBP1L1, MCM3AP, PSMC4, UQCRQ, NDUFB8, CHMP7, EEFSEC, HDHD5, CFAP20, YPEL5, FNBP4, KCNA10, GID4, UBR5,
ACIN1, EFL1, FAM229A, ZFP36L2, IGF1R, PGPEP1, INTS1, SLC25A28, ZWINT, GPI, CBLL1, TENT4B, STX10, MRPL36, WDR4, CADM1, ASPM, UQCC1, ACOT12, CFAP410, NOLC1, ZNF14, KXD1, PAF1

Screen: Cell-essential genes in Rh30
To identify gene hits at an FDR < 0.05, ORCS estimated FDRs for the CERES Avana dataset using customized gold-standard positive and negative sets of genes. The custom positive set included genes essential in at least 90% of cell lines in both the CERES Avana dataset (PMID:29083409) and the 10 lines included in Bertomeu et al. (PMID:29038160). The custom negative set included genes essential in zero cell lines from one of the two datasets and in <=10% of the other dataset.
Cells: Rh30 (Rhabdomyosarcoma Cell Line)
Setup: Timecourse, 21 Days
Phenotype: cell proliferation
